Organism: Homo sapiens
Source: Enrichr library LINCS L1000 Chem Pert
Set type: genes differentially expressed after treatment with a drug or compound
Resource: https://clue.io/

Up-regulated or higher (74):
- MFF (mitochondrial fission factor)
- DICER1 (dicer 1, ribonuclease III)
- BMP8A (bone morphogenetic protein 8a)
- KAT7 (lysine acetyltransferase 7)
- ALDOB (aldolase, fructose-bisphosphate B)
- EI24 (EI24 autophagy associated transmembrane protein)
- SYNGR3 (synaptogyrin 3)
- CCR9 (C-C motif chemokine receptor 9)
- BRCA2 (BRCA2 DNA repair associated)
- ZNF365 (zinc finger protein 365)
- HESX1 (HESX homeobox 1)
- CDC42BPA (CDC42 binding protein kinase alpha)
- GTF2H2B (general transcription factor IIH subunit 2B (pseudogene))
- FAM234B (family with sequence similarity 234 member B)
- BAZ2A (bromodomain adjacent to zinc finger domain 2A)
- LAX1 (lymphocyte transmembrane adaptor 1)
- CYP39A1 (cytochrome P450 family 39 subfamily A member 1)
- TNK2 (tyrosine kinase non receptor 2)
- DYSF (dysferlin)
- PNP (purine nucleoside phosphorylase)
- CACTIN (cactin, spliceosome C complex subunit)
- NR0B1 (nuclear receptor subfamily 0 group B member 1)
- VAMP2 (vesicle associated membrane protein 2)
- HGF (hepatocyte growth factor)
- PIK3R3 (phosphoinositide-3-kinase regulatory subunit 3)
- IGHM (immunoglobulin heavy constant mu)
- APOF (apolipoprotein F)
- DTL (denticleless E3 ubiquitin protein ligase adapter)
- IFNA2 (interferon alpha 2)
- GYG2 (glycogenin 2)
- NR0B2 (nuclear receptor subfamily 0 group B member 2)
- EHD1 (EH domain containing 1)
- PPP2R5D (protein phosphatase 2 regulatory subunit B'delta)
- SBSPON (somatomedin B and thrombospondin type 1 domain containing)
- BAX (BCL2 associated X, apoptosis regulator)
- ATP2B3 (ATPase plasma membrane Ca2+ transporting 3)
- CYP3A43 (cytochrome P450 family 3 subfamily A member 43)
- ESR1 (estrogen receptor 1)
- PRY (PTPN13 like Y-linked)
- RAD50 (RAD50 double strand break repair protein)
- HSPA13 (heat shock protein family A (Hsp70) member 13)
- IL6ST (interleukin 6 cytokine family signal transducer)
- AP1S1 (adaptor related protein complex 1 subunit sigma 1)
- KIAA0753 (KIAA0753)
- ALDH18A1 (aldehyde dehydrogenase 18 family member A1)
- CEP104 (centrosomal protein 104)
- MAP3K3 (mitogen-activated protein kinase kinase kinase 3)
- ALDH3A2 (aldehyde dehydrogenase 3 family member A2)
- CCND2 (cyclin D2)
- AP3S2 (adaptor related protein complex 3 subunit sigma 2)
- MELK (maternal embryonic leucine zipper kinase)
- PMM2 (phosphomannomutase 2)
- MAU2 (MAU2 sister chromatid cohesion factor)
- AGO2 (argonaute RISC catalytic component 2)
- TNFRSF4 (TNF receptor superfamily member 4)
- KHDRBS3 (KH RNA binding domain containing, signal transduction associated 3)
- PTK2B (protein tyrosine kinase 2 beta)
- CERS4 (ceramide synthase 4)
- TAF1A (TATA-box binding protein associated factor, RNA polymerase I subunit A)
- ZNF862 (zinc finger protein 862)
- H2BC4 (H2B clustered histone 4)
- P4HA2 (prolyl 4-hydroxylase subunit alpha 2)
- COL1A1 (collagen type I alpha 1 chain)
- HSPH1 (heat shock protein family H (Hsp110) member 1)
- AHCYL2 (adenosylhomocysteinase like 2)
- AP1S2 (adaptor related protein complex 1 subunit sigma 2)
- B4GALT4 (beta-1,4-galactosyltransferase 4)
- DCLK1 (doublecortin like kinase 1)
- BCL7C (BAF chromatin remodeling complex subunit BCL7C)
- NOTCH1 (notch receptor 1)
- KCNJ12 (potassium inwardly rectifying channel subfamily J member 12)
- ELF5 (E74 like ETS transcription factor 5)
- BNC2 (basonuclin zinc finger protein 2)
- ODR4 (odr-4 GPCR localization factor homolog)

Down-regulated or lower (39):
CEND1, ADCY9, PTGDR, CHRNA4, CALHM2, CDKN2D, AKT1, GAPDH, SHC1, SLC5A6, AP3D1, DCAF8, BCLAF1, COLGALT2, PIGB, SPDL1, THAP11, ADAP1, AP1M2, POP4, CEP135, KNG1, HBB, NUP133, NPRL3,
ZNF10, ABCF2, CTBS, ARHGAP33, KLF3-AS1, CYP2A7P1, BECN1, EIF3M, EBP, CDC14A, CALM1, DNAJC6, ATG4A, FAM131B

Set: CPC014 SKB 24H-BRD-K83972459-10.0
